CPC003 HCC515 24H-flurandrenolide-10.0
Homo sapiens, Enrichr library LINCS L1000 Chem Pert

Set type: genes differentially expressed after treatment with a drug or compound
Resource: https://clue.io/

Up-regulated or higher (76):
- ABHD2 (abhydrolase domain containing 2, acylglycerol lipase)
- ADCY9 (adenylate cyclase 9)
- ADGRG1 (adhesion G protein-coupled receptor G1)
- ADRA2A (adrenoceptor alpha 2A)
- ADRA2B (adrenoceptor alpha 2B)
- AGO2 (argonaute RISC catalytic component 2)
- ALMS1 (ALMS1 centrosome and basal body associated protein)
- ANP32A (acidic nuclear phosphoprotein 32 family member A)
- AOX1 (aldehyde oxidase 1)
- APBA1 (amyloid beta precursor protein binding family A member 1)
- APOBEC3A (apolipoprotein B mRNA editing enzyme catalytic subunit 3A)
- ARFIP1 (ARF interacting protein 1)
- ARID5B (AT-rich interaction domain 5B)
- ATP2B1 (ATPase plasma membrane Ca2+ transporting 1)
- ATP2B2 (ATPase plasma membrane Ca2+ transporting 2)
- ATP2C1 (ATPase secretory pathway Ca2+ transporting 1)
- ATXN10 (ataxin 10)
- BCL6 (BCL6 transcription repressor)
- BMAL1 (basic helix-loop-helix ARNT like 1)
- BTBD2 (BTB domain containing 2)
- BUB1 (BUB1 mitotic checkpoint serine/threonine kinase)
- C11orf71 (chromosome 11 open reading frame 71)
- C14orf93 (chromosome 14 open reading frame 93)
- CCL18 (C-C motif chemokine ligand 18)
- CEP290 (centrosomal protein 290)
- CERS4 (ceramide synthase 4)
- CLSTN3 (calsyntenin 3)
- CTTN (cortactin)
- CYP1A2 (cytochrome P450 family 1 subfamily A member 2)
- CYP51A1 (cytochrome P450 family 51 subfamily A member 1)
- CYTH1 (cytohesin 1)
- DNAJA2 (DnaJ heat shock protein family (Hsp40) member A2)
- DNAJB5 (DnaJ heat shock protein family (Hsp40) member B5)
- DTNB (dystrobrevin beta)
- EDA (ectodysplasin A)
- EHD1 (EH domain containing 1)
- EHD2 (EH domain containing 2)
- ELAVL4 (ELAV like RNA binding protein 4)
- EPB41L3 (erythrocyte membrane protein band 4.1 like 3)
- EPOR (erythropoietin receptor)
- EPS15 (epidermal growth factor receptor pathway substrate 15)
- ESR1 (estrogen receptor 1)
- ETF1 (eukaryotic translation termination factor 1)
- FAM184A (family with sequence similarity 184 member A)
- FRZB (frizzled related protein)
- GABBR2 (gamma-aminobutyric acid type B receptor subunit 2)
- GNL3L (G protein nucleolar 3 like)
- GTF2H2B (general transcription factor IIH subunit 2B (pseudogene))
- IFNA2 (interferon alpha 2)
- IL16 (interleukin 16)
- ITGA8 (integrin subunit alpha 8)
- KHSRP (KH-type splicing regulatory protein)
- LAP3 (leucine aminopeptidase 3)
- LGI1 (leucine rich glioma inactivated 1)
- LHCGR (luteinizing hormone/choriogonadotropin receptor)
- NFIB (nuclear factor I B)
- NOL3 (nucleolar protein 3)
- NPEPL1 (aminopeptidase like 1)
- NPHP4 (nephrocystin 4)
- NQO2 (N-ribosyldihydronicotinamide:quinone dehydrogenase 2)
- PCM1 (pericentriolar material 1)
- PHKB (phosphorylase kinase regulatory subunit beta)
- POLR1C (RNA polymerase I and III subunit C)
- PRCP (prolylcarboxypeptidase)
- PRDX1 (peroxiredoxin 1)
- RAP1GAP (RAP1 GTPase activating protein)
- RASA1 (RAS p21 protein activator 1)
- RASGRF1 (Ras protein specific guanine nucleotide releasing factor 1)
- REEP4 (receptor accessory protein 4)
- RREB1 (ras responsive element binding protein 1)
- SCCPDH (saccharopine dehydrogenase (putative))
- SLC14A2 (solute carrier family 14 member 2)
- SMNDC1 (survival motor neuron domain containing 1)
- TBX2 (T-box transcription factor 2)
- TRIM13 (tripartite motif containing 13)
- WIPF2 (WAS/WASL interacting protein family member 2)

Down-regulated or lower (108):
- WWC2 (WW and C2 domain containing 2)
- ALDOA (aldolase, fructose-bisphosphate A)
- ERLIN1 (ER lipid raft associated 1)
- GFI1B (growth factor independent 1B transcriptional repressor)
- GPATCH3 (G-patch domain containing 3)
- LHX1 (LIM homeobox 1)
- AMIGO2 (adhesion molecule with Ig like domain 2)
- ULK2 (unc-51 like autophagy activating kinase 2)
- HSD17B11 (hydroxysteroid 17-beta dehydrogenase 11)
- GAPDH (glyceraldehyde-3-phosphate dehydrogenase)
- NALF2 (NALCN channel auxiliary factor 2)
- COL11A1 (collagen type XI alpha 1 chain)
- CD84 (CD84 molecule)
- OGFOD1 (2-oxoglutarate and iron dependent oxygenase domain containing 1)
- CIB2 (calcium and integrin binding family member 2)
- CD36 (CD36 molecule (CD36 blood group))
- NTRK2 (neurotrophic receptor tyrosine kinase 2)
- FZD1 (frizzled class receptor 1)
- PIGB (phosphatidylinositol glycan anchor biosynthesis class B)
- CLEC2B (C-type lectin domain family 2 member B)
- PTPRC (protein tyrosine phosphatase receptor type C)
- ACSBG1 (acyl-CoA synthetase bubblegum family member 1)
- CAT (catalase)
- ARHGAP35 (Rho GTPase activating protein 35)
- FBLN1 (fibulin 1)
- AGPAT4 (1-acylglycerol-3-phosphate O-acyltransferase 4)
- EIF2B3 (eukaryotic translation initiation factor 2B subunit gamma)
- CEBPB (CCAAT enhancer binding protein beta)
- OXCT1 (3-oxoacid CoA-transferase 1)
- CD47 (CD47 molecule)
- CMAS (cytidine monophosphate N-acetylneuraminic acid synthetase)
- GABRP (gamma-aminobutyric acid type A receptor subunit pi)
- LINC00574 (long independently transcribed non-coding RNA 574)
- TFDP1 (transcription factor Dp-1)
- FASTKD1 (FASTK mitochondrial RNA regulator 1)
- COL10A1 (collagen type X alpha 1 chain)
- DKK3 (dickkopf Wnt signaling pathway inhibitor 3)
- ASB1 (ankyrin repeat and SOCS box containing 1)
- ADAM23 (ADAM metallopeptidase domain 23)
- CAPN10 (calpain 10)
- CACYBP (calcyclin binding protein)
- PRUNE1 (prune exopolyphosphatase 1)
- BCLAF1 (BCL2 associated transcription factor 1)
- CDHR1 (cadherin related family member 1)
- CARMIL1 (capping protein regulator and myosin 1 linker 1)
- PSME2 (proteasome activator subunit 2)
- CALU (calumenin)
- COMT (catechol-O-methyltransferase)
- IGFALS (insulin like growth factor binding protein acid labile subunit)
- FOLH1 (folate hydrolase 1)
- PROS1 (protein S)
- LSR (lipolysis stimulated lipoprotein receptor)
- TFAP2A (transcription factor AP-2 alpha)
- PIK3R4 (phosphoinositide-3-kinase regulatory subunit 4)
- ANXA11 (annexin A11)
- SLC25A16 (solute carrier family 25 member 16)
- CPNE6 (copine 6)
- NREP (neuronal regeneration related protein)
- CALY (calcyon neuron specific vesicular protein)
- CREB1 (cAMP responsive element binding protein 1)
- ABCA5 (ATP binding cassette subfamily A member 5)
- AKT1 (AKT serine/threonine kinase 1)
- GPRASP3 (G protein-coupled receptor associated sorting protein family member 3)
- TAF7L (TATA-box binding protein associated factor 7 like)
- CHRNA4 (cholinergic receptor nicotinic alpha 4 subunit)
- MVB12B (multivesicular body subunit 12B)
- CLOCK (clock circadian regulator)
- GPR161 (G protein-coupled receptor 161)
- AKR1B1 (aldo-keto reductase family 1 member B)
- TRAPPC6A (trafficking protein particle complex subunit 6A)
- ILK (integrin linked kinase)
- INHBE (inhibin subunit beta E)
- ARHGAP25 (Rho GTPase activating protein 25)
- PUF60 (poly(U) binding splicing factor 60)
- CFLAR (CASP8 and FADD like apoptosis regulator)
- CLEC1B (C-type lectin domain family 1 member B)
- FOXRED2 (FAD dependent oxidoreductase domain containing 2)
- B3GALT1 (beta-1,3-galactosyltransferase 1)
- SATB1 (SATB homeobox 1)
- CDKN2D (cyclin dependent kinase inhibitor 2D)
- FDFT1 (farnesyl-diphosphate farnesyltransferase 1)
- PPWD1 (peptidylprolyl isomerase domain and WD repeat containing 1)
- ARHGDIB (Rho GDP dissociation inhibitor beta)
- ATRX (ATRX chromatin remodeler)
- DNASE1L1 (deoxyribonuclease 1 like 1)
- RAC2 (Rac family small GTPase 2)
- BSPRY (B-box and SPRY domain containing)
- ST6GALNAC2 (ST6 N-acetylgalactosaminide alpha-2,6-sialyltransferase 2)
- PXN (paxillin)
- SMC1A (structural maintenance of chromosomes 1A)
- BCKDHB (branched chain keto acid dehydrogenase E1 subunit beta)
- SLC37A4 (solute carrier family 37 member 4)
- APOBEC3G (apolipoprotein B mRNA editing enzyme catalytic subunit 3G)
- BIRC7 (baculoviral IAP repeat containing 7)
- CYP3A43 (cytochrome P450 family 3 subfamily A member 43)
- ACSF2 (acyl-CoA synthetase family member 2)
- CDV3 (CDV3 homolog)
- SH3BP5 (SH3 domain binding protein 5)
- DDX4 (DEAD-box helicase 4)
- HNRNPAB (heterogeneous nuclear ribonucleoprotein A/B)
- COL16A1 (collagen type XVI alpha 1 chain)
- ATXN2L (ataxin 2 like)
- DCAF11 (DDB1 and CUL4 associated factor 11)
- CDH4 (cadherin 4)
- DBI (diazepam binding inhibitor, acyl-CoA binding protein)
- NR3C1 (nuclear receptor subfamily 3 group C member 1)
- ACYP2 (acylphosphatase 2)
- BNC2 (basonuclin zinc finger protein 2)
